Organism: Homo sapiens
Source: Enrichr library LINCS L1000 Chem Pert Consensus Sigs
Set type: genes differentially expressed after treatment with a drug or compound
Resource: https://maayanlab.cloud/sigcom-lincs/#/Download

Up-regulated or higher (243):
ABCG2, ABHD10, ADD3, AHCY, AK4, AKAP12, ALDH1A3, ALDH2, ALDH3A1, ALDOC, AMACR, ANXA1, AOC1, APOC1, APOE, AQP3, ASRGL1, ATP5MC2, BAALC, BCL2A1, BHLHE41, BLM, BMP4, BPGM, BPHL,
BSCL2, CAMK2N1, CAV2, CBR3, CCL4, CCND1, CCNE2, CCNF, CDH3, CDK14, CHEK2, CHL1, CHP1, CIAO3, CLDN10, CMC2, COG7, COMMD9, COX15, CRYL1, CSRP2, CSTA, CXCL1, CXCL12, CXCL3,
CXCL5, CXCL6, CXCL8, CYBA, CYP1B1, CYP4F3, DAXX, DDIT4, DENND2D, DHRS3, DHTKD1, DNMT3B, DSCC1, DTL, EBP, EDNRB, EHHADH, EIF4B, EIF5A, ENPP4, ESD, FCN1, FKBP11, FTH1, FZD1,
GALNT1, GALNT3, GATM, GCA, GINS2, GLDC, GLUD1, GLUL, GNAI1, GPM6B, GPRC5B, GRAMD1C, GYPC, HAT1, HAUS4, HBB, HEY1, HFE, HLTF, HMGA1, HS3ST1, HSD17B8, HSDL2, HSPA2, ID4,
IDH2, IFI27, IFIT1, IGFBP3, IGFBP5, IL33, IMPDH2, ITM2C, KIF14, LAGE3, LDB2, LITAF, LRP4, LSM2, LTF, MAFB, MALL, MAN1C1, MAPK13, MARCKS, MCAM, MCOLN1, MCUR1, MLF1, MMP12,
MRPL40, MRPS16, MYCL, MYRIP, NDN, NDRG2, NDRG3, NEBL, NFIB, NGRN, NMB, NME4, NMI, NQO1, NQO2, NR2F1, NR2F2, NRN1, NTS, NUDT4, PACSIN3, PAK1, PCDH9, PCOLCE2, PDE4B,
PEBP1, PECR, PEX11A, PGAM1, PHACTR1, PI3, PIR, PITPNC1, PLAAT4, PLBD1, PLGRKT, PLOD2, PLP1, PLPP3, PLSCR4, PMEL, PMP2, POLR2G, PRIM1, PRKACB, PRKD3, PTCH1, PTEN, PTP4A2, PTPN4,
PTPRD, QTMAN, RAB13, RAB15, RAD54B, RARRES1, RCBTB2, RCN1, RFC2, RFC4, RGS1, RHOB, ROBO1, RPL36, RRAGD, RTN3, RUBCNL, S100A7, S100A8, S100A9, S100B, SAT1, SATB2, SCD, SEPHS1,
SERPINI1, SIRT5, SKAP2, SLC15A2, SLC16A4, SLC1A1, SLC39A8, SLC4A4, SLC5A6, SNCA, SORBS1, SORL1, SPAG4, SPARC, SPRR3, SSR3, STAT1, STEAP1, TARBP1, TBC1D31, TBL1XR1, TCFL5, TF, TFDP2, TFPI,
TIMP4, TMEM100, TNFAIP3, TNFSF10, TP53, TRIB2, TRIP6, TSPAN8, TTC9, TUBB, TUBB2A, TYR, TYRP1, UBE2C, UCHL1, WWOX, ZBED8, ZNF423

Down-regulated or lower (242):
ACTA1, ACTN4, ADARB1, ADCY1, ADCY9, ADGRG2, ADIPOR2, ADO, ALOX15B, AMIGO2, AMOTL2, ANKRD10, ANXA4, APLP2, APOB, APOD, ARNT2, ASNS, ASPN, ASS1, ATXN7, BCAM, BEX1, BICC1, BTBD3,
CACNA2D2, CADM1, CASP10, CCL2, CCN1, CCN2, CD40, CD55, CD99, CDC42EP3, CDK6, CDS1, CHAC1, CHGB, CHI3L1, CHIC2, CHRNA3, CILP, CKM, CNIH4, COL16A1, COL2A1, COL4A2, COL4A5, COL4A6,
COL9A2, COMP, CPB1, CREB1, CRYAB, CTSL, CXCL10, CXCL11, CXCL9, DCN, DDA1, DDX3X, DENND1B, DLC1, DNAJA3, DNAJB2, DUSP7, EDEM1, EEF1A2, EGR2, EHD3, ELF4, ELOVL4, ENPP2, ENTPD4,
ETS2, EXT1, F13A1, FAP, FEZ1, FGFR2, FHL2, FMOD, FN1, FRY, FUT1, FXYD5, GCH1, GLS, GNA15, GOLPH3, GSTT1, HOXC6, HPGD, HSD17B2, HSPB3, HSPB8, IL13RA2, IL32, INHBA,
KCNK3, KDM6A, KIF5B, KLHL41, KLK5, KRT14, KRT17, KRT23, L1CAM, LAMB3, LAMP5, LDOC1, LGALS3BP, LUM, LY6E, MAB21L1, MAN2A1, MAP3K7CL, MAP4K5, MB, MCL1, MFAP4, MFAP5, MFGE8, MMP11,
MMP7, MOB4, MPRIP, MT1E, MTCL1, MYBPC1, MYL1, MYL2, MYOT, MYOZ1, NBEA, NCOA3, NEFM, NID1, NIT1, NNMT, NPC1, NR4A2, NUPR1, NXN, OBSL1, OGT, OPN3, ORC1, OSBPL10,
P4HTM, PAM, PDGFC, PELI1, PFDN2, PHACTR2, PIEZO2, PLA2G2A, PLD3, PLEKHM1, PLXNA2, PLXNB2, PMM2, PNKP, POGK, PPFIA1, PPL, PRNP, PSG5, PTGIS, PTPN13, PTPN3, PTPRE, PTS, PXDN,
RABAC1, RAP1GAP2, RBCK1, RBM6, RCAN2, REEP1, RETREG1, RETREG2, RFTN1, RGS13, RGS16, RNF115, RPS6KA3, RRBP1, RTN2, SCG5, SETD5, SFRP1, SFTPB, SH3BGRL3, SHC1, SIK1, SLC19A2, SLC20A1, SLC30A1,
SLC38A1, SLC39A6, SLC7A5, SLCO4A1, SLIT2, SNAI2, SNAP25, SNX7, SOCS1, SOCS2, SPRED2, STEAP3, STK39, TAGLN, TENT4A, TES, TFAP2C, TGFB1, TGFBR2, TIMP1, TIMP3, TLR2, TMEM158, TMEM165, TMEM43,
TMPRSS3, TNFRSF10B, TNNC1, TNNI1, TNNI2, TNNT1, TPP1, TRIB3, TRIO, TSPAN13, TTN, TUBB6, TXNIP, USP13, USP7, VTCN1, ZNF536

Gene list: JNJ-38877605
